# Cell-essential genes in G-292 clone A141B1

Organism: Homo sapiens
Source: BioGRID ORCS
Library: Avana (CRISPRn, knockout, Cas9)
Format: Pool, negative selection
Genes scored: 17670
Analysis: CERES
Hit criterion: Score.2 (FDR) < 0.05
Study: Meyers RM (2017), PMID 29083409

To identify gene hits at an FDR < 0.05, ORCS estimated FDRs for the CERES Avana dataset using customized gold-standard positive and negative sets of genes. The custom positive set included genes essential in at least 90% of cell lines in both the CERES Avana dataset (PMID:29083409) and the 10 lines included in Bertomeu et al. (PMID:29038160). The custom negative set included genes essential in zero cell lines from one of the two datasets and in <=10% of the other dataset.

Hits (1855):
RAN, PSMD7, PSMA6, KPNB1, CDC123, PSMA3, PSMB3, RUVBL1, SNRNP200, PSMA1, CHAF1B, CDC16, SNRPD1, PSMD14, EIF2S1, HNRNPK, POLR3A, RNGTT, PCNA, POLR2L, BCL2L1, CDC45, SNRPF, ETF1, SARS1,
KIF11, DBR1, EEF2, CDC27, ANKLE2, DNAJC17, RPL23, RPS29, POLR2J, CHEK1, TXNL4A, PSMA5, LSM2, RPAIN, SRSF2, SNRPD2, RPL12, RPL37, UTP4, COPB1, GINS2, PLK1, NFS1, INTS9, NEDD1,
SMU1, SBDS, AARS1, CDC23, PSMB4, RUVBL2, WEE1, RNPC3, SLC39A7, COPA, SNRPB, PRPF8, CHMP2A, ECD, ELOB, LUC7L3, CCT3, BUD31, COPB2, RPS13, VPS25, PSMA2, POLR2I, PUF60, DONSON,
TOP2A, PSMB6, INTS11, SS18L2, RPLP0, PAFAH1B1, ZMAT2, RPL4, POLE, MASTL, ANAPC11, SRSF3, GRB2, YKT6, POLR3B, CHMP6, TCP1, RPS15A, NCBP2, VCP, HSPA9, MAK16, SF3B3, CCND1, POLR3K,
CIAO3, UBL5, RPS20, RBM22, RACK1, DHX37, RPA1, RPS11, CDC5L, ATP6V0C, RPS16, SF3B5, UTP15, KARS1, RFC2, RRM2, WDR43, PPWD1, CDCA8, PSMA4, FARSB, CDK7, SRSF7, ALDOA, SRP54,
PRPF19, CLNS1A, TBC1D3C, TRAPPC3, PHF5A, RPA3, CDK1, XAB2, ANAPC2, PRELID1, SEC61A1, RABGGTA, YPEL5, RPL11, POLR2A, POLR1C, RPS6, FAU, U2AF1, CHMP4B, RAE1, LYRM4, MTREX, ESPL1, DHDDS,
TPX2, RPL18, EIF3A, PSMD4, U2AF2, PPP2R1A, RPL8, NUP133, NUF2, SPC24, RPS19, ATP2A2, SNW1, ANAPC4, TUBB, POLD3, HSPA5, GPN1, CWC22, PRIM1, PSMA7, ALG11, PRPF6, CNOT3, PFDN2,
SF1, SF3B4, DDX56, SUPT6H, NUDT21, POLR2E, SFPQ, ISCU, MED11, GINS1, DYNLRB1, NUP43, HAUS5, CDK4, INTS3, GEMIN5, YARS1, NUS1, RCC1, WDR82, SNU13, RPA2, BUB3, SLU7, RSL24D1,
RRM1, POLR2B, ARL2, NUP85, POLE2, SOD1, TAF1C, RPL10A, NOP58, PCBP2, PDRG1, HAUS1, UBTF, BUD23, CCT4, GPN2, SF3A1, PRPF31, TNPO3, XPO1, LRR1, ZPR1, HEATR1, INTS1, MCM2,
NSF, ISY1, SDE2, PSMD3, TRMT112, FBL, SNRNP25, PCBP1, TSR1, PSMB5, RPL7, TIMELESS, NARS1, MYC, SNAPC1, TBCB, RBM39, PSMC3, LTO1, RPL24, PSMD11, DPAGT1, NIP7, COPG1, PWP2,
DHX8, RPL7A, ARMC7, EIF5, DTL, PSMG4, DAD1, MED8, HYOU1, TRAPPC8, RPLP2, SNRPE, PMPCA, CIAO1, PSMC5, CARS1, HNRNPH1, PDCD11, SAP30BP, UTP20, NUTF2, SF3A2, RPS9, ERH, AURKB,
PSMD6, VARS1, ZNHIT2, SNRNP35, PSMG3, RPS14, NOP56, PSMD1, SYS1, KIF18A, CDC20, RPL3, NCBP1, HAUS6, DDX49, GARS1, TARS1, CRCP, SPOUT1, SLC7A6OS, SMC2, RABGGTB, YJU2, EIF4A3, PSMD13,
PSMB2, RPL9, IPO11, PHB1, TAF6, MMS22L, BORA, ATP6V1B2, LONP1, MTBP, DYNC1H1, COPS6, CTCF, MDN1, LSM8, NUP93, USP36, USPL1, NCAPG, WDR75, SON, CKAP5, RPL31, FBXO5, DDX10,
CTDP1, RPS17, RPL17, RACGAP1, BMS1, MTOR, PRPF38A, RPS8, SF3B1, DDX54, TANGO6, PSMD2, RPS24, RPL27, BYSL, NRDE2, MED30, CHMP5, SAP18, COG3, DYNC1I2, BRF2, RRP12, HNRNPC, COPZ1,
DCTN5, RFC3, GTF2B, CPSF1, WBP11, NAA50, RPL5, HARS1, DDX23, BIRC5, PMPCB, PPIL4, IK, ALG2, CRKL, CPSF4, GPN3, NAPA, CFAP298, EFTUD2, EIF3I, CCNA2, NCAPD3, DDX41, TBC1D3H,
NOL10, POLR2C, NCAPG2, RPL19, URB1, PRPF38B, CSE1L, BRIX1, EIF3CL, PAK1IP1, RPAP1, VPS28, SRP14, SCFD1, CENPW, PABPN1, ZNF830, GSPT1, BUB1B, SPC25, ORC6, AHCTF1, TINF2, DDX55, POLR2G,
ARCN1, GINS4, EIF2B3, TTC27, WDR74, FCF1, RBBP6, RPL35, POLR1B, UBR4, RBM25, MFAP1, NDC80, GGPS1, POP5, NUP205, MCM7, HSPE1, PPP1R12A, PCF11, POLR3H, NOC4L, CENPK, CDT1, RPS28,
PSMB1, DHX33, NUP160, VIRMA, DCTN6, ATR, RRN3, WTAP, EIF2B2, SMG1, PRC1, KIN, TBCC, CDK9, TUBGCP2, ACTL6A, GTF2E2, KAT8, PDCD2, TIMM10, SNRNP70, SEH1L, SRSF1, CCNH, TRAPPC4,
UPF2, SNRNP27, VHL, CENPN, SRP72, WDR55, SNAPC5, EXOSC6, CPSF2, UBA2, POLR2K, LSM7, RPS3A, CLP1, SNRPA1, ANAPC1, INTS4, TRAPPC11, RBM48, NUP88, SNRPG, EXOSC8, NPLOC4, ABCE1, RPL37A,
NEDD8, SAE1, SART3, FOXD4, CRNKL1, CSNK2B, DDB1, SIN3A, CCT2, DARS1, HINFP, URI1, NMD3, POLD1, NOP16, CDC7, TBCD, IARS1, RPL13, RPL27A, ESS2, SBNO1, CHAF1A, SEC13, SUPT5H,
TBL3, KIF23, RSL1D1, SMC4, RPN1, LTV1, INTS8, ATP6V1F, SLC35B2, EIF3G, CENATAC, GTF2A2, WDHD1, THOC7, CUL1, MED6, CDC73, CIAO2B, BRF1, PAM16, XRCC6, RPL18A, RPS27A, EIF3B, ATP6V1A,
QARS1, MIS18A, RPL38, EIF3E, CDC6, PPP1R2, CCT8, CUL2, USP5, TRRAP, TAF5, WDR5, AQR, SSU72, RPL32, CCNB1, ACTR8, TICRR, RBBP5, NOC3L, PTPN23, CNIH4, PHB2, INTS7, TOP1,
CHMP7, PPP1R11, EIF1AD, IMP3, NUBP1, NVL, PPP1R15B, WARS1, POLR2D, PELP1, IARS2, RPS15, PFDN6, NAT10, SNRPD3, MARS1, EPRS1, WDR3, SUPT16H, SKA3, GNL2, KRR1, DUT, CDC37, SMC3,
CNOT1, MED17, TXN, PPP1R7, RPS12, MCM5, SNRPC, SEC61G, TERF2, RPL26, ELAC2, ATP6V0B, POLR2F, SMN2, GBF1, POLR3E, POLR3F, SEM1, EXOSC2, PRPF4, SNAPC3, TRAPPC1, PSMC6, HSPD1, NXF1,
ATP1A1, ELL, TLN1, CIAPIN1, UFD1, TUBGCP4, POLR1A, DCTN2, ILF3, POLR2H, IPO13, DNAJC9, CAPZB, STX5, WDR24, NSA2, SSRP1, PLRG1, FGFR1, RBM28, EIF6, GTF3A, SF3B2, BANF1, RPS3,
NOP10, CDIPT, MED4, MED22, RPL14, TONSL, CLTC, RPS18, RBM8A, TUT1, NPAT, UBE2I, UTP18, EIF2B5, CPSF3, PSMC2, POLA2, SMNDC1, SRBD1, WDR70, ESF1, YARS2, INTS5, BANP, DDX24,
RPL36, ANAPC5, CCT5, NOB1, FOSL1, DDX51, EBNA1BP2, RPL23A, EXOSC4, PSMB7, SNAPC2, ELP3, SF3B6, GUK1, GINS3, CDK11A, CACTIN, UBE2M, WDR12, RNPS1, GTF2E1, NUP214, CCT6A, PHAX, ST20-MTHFS,
GTPBP4, RPS2, NRBP1, NCAPH2, RPS5, NIFK, SF3A3, RPP21, COPS5, NUP98, FNTB, ARF4, MCM6, EXOSC5, UBAP1, PES1, RCL1, CDK2, AIRIM, PTK2, PSMG2, RAC1, ANAPC15, PAXBP1, HSPE1-MOB4,
MCM4, RPP40, DSN1, CSTF1, ECT2, GRPEL1, CCNK, RMP64, ZNF207, WDR26, SYMPK, BDP1, H3C15, NAA15, EIF3D, TAF7, XRN2, PCID2, H2BC13, ATP6V1E1, IMP4, RANGAP1, ZBTB11, ARIH1, SPCS3,
SNAPC4, DDOST, PAF1, THOC3, LSM6, NFYC, PSMC1, PSMD12, TUBGCP3, NOL11, GOSR2, NOL6, ALG1, NLE1, HAUS4, EIF5A, PSMG1, RAD21, PMF1, POLD2, ALG14, SRP68, THOC1, SRSF11, WDR18,
PRPF3, ACTR2, AKIRIN2, COPE, DDX47, INCENP, TMED7, THOC5, RBM19, GPS1, ACTR10, GLE1, POLR1F, ARFRP1, PPP1R10, MEPCE, TFIP11, TSPYL5, RPS23, UTP3, TMED2, UBE2H, EIF4G2, KRABD5, PI4KA,
PPIL2, MCM3AP, COPS8, NRF1, SRRM1, CDCA5, GPX4, SRP19, CSTF3, SPDL1, RPN2, LSM4, TSG101, DERL2, EXT2, RBBP8, GTF2A1, ICE1, NUP155, SNIP1, AURKA, DDX6, DHX9, SMG6, SKP1,
PDAP1, CHERP, PSMC4, RPL15, RRP15, RPP30, RAD51, NACA, CHD4, EEF1A1, SRRT, YY1, JAZF1, PPAN, TBCA, DDX11, GAPDH, H2BC11, MIOS, XRCC3, RBMXL1, COPS3, HIRA, ANAPC13, RPTOR,
PREB, RPLP1, CWF19L2, RPSA, MARCHF9, XRCC5, DDX18, MMS19, TAF1D, TOMM22, TIPIN, DNM1L, COPS4, VPS13D, SACM1L, RFC5, KANSL3, TAF1B, DHX15, LARS1, RIOK1, VPS41, SYF2, ELP5, RTF2,
WDR77, HNRNPL, NFYB, MED10, TRAIP, PRMT5, MIS18BP1, DICER1, ZC3H8, H2BC14, TUBGCP5, FEN1, MED1, ZC3H18, TUBG1, SEC16A, SGO1, RNMT, RIOK2, NUP62, POLR3D, CENPT, SRSF10, DDX42, EIF4A1,
TRNT1, SNUPN, TXNL4B, EIF3F, RPF2, NOP2, DCLRE1B, FOXC2, VPS51, TIMM23, NOM1, TPR, PFDN1, SART1, RGPD6, PRKRA, TTK, TOP3A, WNK1, OSGEP, U2SURP, INTS2, SNF8, ZMAT5, PRPF40A,
HNRNPM, MED9, TAF10, RPL6, EIF3M, LSM5, PRMT1, LSG1, NUP153, TXNRD1, WDR25, PDCL, TSEN54, UPF1, NELFB, POLR3C, PABPC1, SETD1A, MAD2L2, EIF4G1, RBM17, HDAC3, ALYREF, EP400, TARDBP,
NHLRC2, GTF2H4, MPHOSPH10, INTS14, MAEA, NDUFAB1, ATP6V0D1, XPO5, TUBGCP6, AAMP, CMTR1, UBE2N, PLK4, VRK1, DDX27, EEF1G, SMG5, SAP130, TMEM258, EIF2B1, CEBPZ, SRPRA, CEP131, RPL34, DNAJA3,
C3orf38, RBBP4, CDC42, RPAP2, SHQ1, EXOSC10, TOMM40, ZNF574, PPARGC1B, KRI1, CHMP3, CTR9, GTF3C1, RBM42, MED26, PSMD8, AFG2B, EFL1, ZNF559, TRIAP1, GABPA, CCT7, CD2BP2, DHX16, BRD4,
SENP6, SRRM2, NHP2, BCAR1, ITGAV, NCAPD2, RHEB, RRS1, PTPN11, NOL7, THAP1, TICAM2, RFT1, PFDN5, JUN, SPCS2, UBE2C, HNRNPU, ZBTB35, TBC1D28, RRP1, TUBA1C, ABCF1, KCMF1, ALG1L1P,
RPL36AL, YBX1, FMC1-LUC7L2, GTF2F2, TRAPPC5, EIF2B4, C9orf78, MAU2, CDC40, MARS2, MIS12, HAUS3, PPP1R8, CHCHD1, APC, TMA16, URB2, USP8, PNO1, UTP11, UQCRH, RAD51D, CTNNBL1, DCTN4, MCM3,
NOP14, RPL7L1, ICE2, TSPAN31, FAM25G, MRPL21, ACTR1A, NOL9, VMP1, ZCCHC9, ILF2, MAD2L1, GMNN, PPP1CB, YAE1, ANAPC10, DROSHA, RANBP2, MED18, DNM2, GTF3C2, TIMM9, MED7, TTI1, CCDC144NL,
NUP107, VPS18, EIF2S2, GNB1L, EXOSC9, AQP7, EGLN1, ROMO1, GRWD1, HAMP, SRCAP, AGAP6, DCTN1, HSPA8, PPA1, GALP, H2BC4, RPS25, CPSF6, SYVN1, PYROXD1, COPS2, TBP, YEATS2, TAF8,
ZNG1B, EPN3, FDXR, SUGP1, UBR5, CDC26, AFG2A, SASS6, FOXK1, SEC62, CLSPN, ERCC2, NUCLEOLIN, OSTC, SMARCAL1, TPT1, SFSWAP, RSRC2, DDX19A, DCTN3, AATF, MANF, PC, COG4, POLR1H,
UFM1, ARGLU1, EMC7, UBE2L3, KLC2, MCM10, CYB5R4, ELP6, METTL14, RTF1, RPS21, HS6ST1, NKAPD1, TEX10, PNN, NDOR1, CSNK1A1, FAM86B1, GTF2H1, PPP4C, CCDC59, HECTD1, CCDC174, CBX1, URM1,
ATP6V1G1, GEMIN4, HMGCS1, SMARCB1, DDX20, BRAT1, TMED8, TOMM20, TAF1A, UTP23, PSME1, BOP1, ZNF254, MRPS21, CBFB, EXOSC7, RBAK-RBAKDN, HLA-C, COG2, EEF2KMT, FNBP4, BARD1, IPO9, RNF20, OS9,
OR5K2, PPIE, CEP192, DDX19B, INTS13, MED24, SGF29, OPA1, DDX46, NOL8, ZBTB7A, POT1, DTYMK, STX18, EIF4E, DIS3, MNAT1, SEC61B, RPL17-C18orf32, FNTA, RPS7, MED27, FXN, TAF12, LSM3,
NUDC, NUP54, IFITM2, RFC4, SNRNP40, GNL3, PFDN4, ATP5MF, RARS1, PRPF18, TAF2, DMAP1, DHPS, BCLAF1, EEFSEC, PPY, CENPC, KANSL2, ELMO2, DPH3, FGF10, MYBBP1A, SKP2, FERMT2, SUDS3,
RTCB, CENPE, SUMO2, PPP2CA, METTL16, FTSJ3, TVP23C, PDCD7, TIMM13, CCDC144A, LENG8, H2BC6, SDHAF2, RPP14, HMGCR, SDAD1, BET1, TEAD1, INTS15, NUBP2, GGNBP2, ATP6V1H, YTHDC1, PWP1, EAF1,
CDC25B, IPO7, ORC1, ATP6V1C1, METTL3, ATRIP, DR1, ELOA, AGAP2, NSL1, PGAM1, PPP6C, MRTO4, ANLN, KNL1, PLA2G10, CNOT9, EXOSC3, IFITM3, PRP4K, OTOP1, KRT10, OR1D2, METTL1, HYPK,
TTC1, RPL41, MOCS3, DDX59, ZNF382, RMND5A, NDC1, DLG1, RINT1, PSTK, EXOC5, ZNF492, CCDC86, SEPSECS, NUCB1, MED21, INO80, RNF8, LAMTOR2, GJA3, E2F3, FARSA, UBE2S, EXT1, FRG2,
NOPCHAP1, NOC2L, UBA52, SPRTN, VPS33A, DDX21, ACTR6, C19orf25, CAND1, TBCE, ETFB, HMGN2, CHORDC1, AFG3L2, NMT1, EP300, NOL12, SRP9, SRSF6, PPP1CA, ELP1, SOCS3, ABT1, IFT70A, DYNLL1,
TRIP13, EXOC3, TADA1, RRP7A, H2AC13, TIMM44, ZNHIT6, NFRKB, ZNF676, KTI12, ZNF317, BUD13, RRP9, ZWINT, RAD51C, NOTCH2NLA, MZT1, PYM1, STRIP1, NUP35, PXN, TNNT2, WDR33, TBC1D3B, MED20,
HGS, MRPL33, WAC, TCOF1, MRPL27, XRN1, CHD1, TERF1, ELOC, TSEN34, EIF4B, DDA1, UTP25, TTF1, RBM14, TARS2, RAD17, EAPP, SURF6, MAD2L1BP, ISG20L2, SLC39A5, MRPL53, PLEKHN1, EIF3H,
LIN52, BNIP1, PKM, UTP6, ANKRD20A2P, H2AC20, CXXC1, POTEG, MYO1H, ZNF407, RTTN, PFN1, ATP5F1B, NPB, TFDP1, RNF25, KRTAP5-7, CENPH, NCAPH, GOLGA6A, MATR3, PNISR, GTF3C3, PELO, HCRTR1,
TTI2, RNF40, PNKP, MEN1, CENPS, SDHD, ACTR1B, WDR46, OR4F4, CDAN1, ARRB1, MVK, EXOC4, LENG1, TGS1, CWC25, CHCHD4, NELFA, COX5A, SETD2, GYS1, PIK3C3, TTC4, DGCR8, SRFBP1,
ATP23, BCCIP, EXTL3, NAA25, RNF4, OR1J1, DIMT1, NAA20, NDUFS5, SNRNP48, PPIL1, UBA3, CBLL1, STK11, ZSCAN20, RPF1, SP2, HOXD13, FIP1L1, OIP5, ATP6V1D, INS, PRRC2A, MRPL57, TSEN2,
COX17, GAK, ORC5, MRPL12, CWC27, LAMTOR4, RPS19BP1, MED28, KANSL1, PI4KB, CCAR1, TPP2, BTBD9, HEMK2, RPL35A, MRPL43, TAF6L, ARMC5, STRN, CNN2, MRPL38, PDPK1, UBE2Z, PPRC1, LCE1C,
SDC1, SKA1, H2BC15, SEPHS1, TMED10, SPDYE1, TAF3, RPL30, GTF2H2C, STIL, TIMM22, HAUS8, OR2T3, RRP36, SLC35B1, CEP85, EEF1B2, DNAJC8, ARPC3, NCKAP1, CYFIP1, SUPV3L1, MSTO1, KDM8, PABIR1,
CDCA3, RAD9A, TACC3, ST20, RPL13A, MED29, CTC1, ACIN1, MED31, POP1, ZNF253, MRPL16, RPAP3, YJU2B, OR1J4, NSRP1, CHGA, CEP68, MRPS16, LAMTOR3, UBC, CHKA, SYT1, VARS2, MOG,
ZNG1E, BUB1, TNFAIP2, LRRC37A3, ZBTB17, LINC03124, TMSB10, MRPL18, TP53RK, FZR1, LGALS9C, DDX52, CFD, BRPF1, RPS27, TUBA1A, PTPA, CTU2, RTRAF, MRPS27, ZFC3H1, H2AC12, PSD4, UNC50, ARPC2,
ZNHIT3, ARID3A, ASB4, FAM32A, EGLN2, USP10, NOS1AP, USP17L5, NOP53, UBE2D3, EXOC2, OR7A10, H3C13, SH3RF2, SEPHS2, GID4, RIC8A, GAR1, H2AC8, AAR2, HARS2, MRPL10, EDC4, SARNP, ENSA,
OR10Z1, MINDY2, GSDMA, JUNB, LSM11, BRCA1, RARS2, NSMCE3, GTF2H3, CHTF8, WWTR1, GTF3C4, POLR1E, PLCG1, COG8, THG1L, LSP1, NFKBIE, PKN2, ZFP90, GEMIN6, TOE1, GFM1, BIRC6, NBEAL1,
SMC6, GON4L, SETDB1, ZCRB1, NPIPA1, RPL29, DNMT1, GCN1, UBXN4, DBF4, NFYA, PTCD3, MCTP1, ARGFX, OR7A17, EMC3, DHX38, OR1E2, ISCA2, NEMF, TSC22D2, OR2A1, EXOSC1, WDR36, REV1,
CCNL1, DRG2, C12orf56, KIF18B, GID8, TEDC1, GPR61, CYCS, WBP4, OR8D1, DPH1, ZNF468, EIF1, KMT2A, UBALD1, FARS2, NAE1, REV3L, MAT2A, C19orf53, GTF3C6, ZMYND8, KIF14, PTPMT1, TIPARP,
DENR, EXOC8, YEATS4, MED19, KDM2A, COX10, ADAR, XRCC2, ACHE, DPY19L2, MRM2, H2BC3, NUP37, EIF5AL1, SLC35G6, VMA22, ERCC3, ZSWIM7, WSCD2, MRPL4, SLC25A48, WDR83, TOPBP1, MRPL45, RPL28,
TFB2M, TSFM, KIF2C, AGAP5, USP6, SLC7A8, KAT5, CDRT15P3, UBA5, GFER, OR8K1, OR7D4, MRPS34, VEZT, INTS6, NELFE, ACSL3, VMA12, NPEPPS, PCNX3, ANKS6, ZNF771, GABPB1, PPM1E, DEK,
RCOR1, MRPS23, ZNF217, MRPL9, NCDN, TRIM37, TM7SF2, ZNG1C, RANBP9, LETM1, CENPX, GGTLC2, SRPRB, RNF14, MRPL49, POLRMT, CFAP20, KRTAP4-2, ZZZ3, EIF5B, BPTF, SKIC8, CHMP1A, MCRS1, ACOT12,
H2AC4, MBTPS1, CFDP1, CFLAR, ATXN7L3, TIMCC, MRPS14, AAAS, UBE2G2, HDAC2, NAA35, CINP, PSMF1, ATL2, LARP1, CXCL14, SET, TNNT1, WDR7, TCERG1, OR2T4, ILK, NAF1, PPIH, EXOC1,
AK6, EHBP1L1, ATP5F1E, DNAAF10, SPAG5, INTS12, CCDC78, PPP6R3, GNS, KRT17, FDPS, EXOC7, ADAT2, MRPS6, GTF2F1, ZNF284, H3C3, ESCO2, TREML2, EWSR1, DOHH, CNOT2, RFC1, CENPL, NUDCD3,
CCP110, NCOR1, ENY2, TBC1D3F, GIGYF1, ATP5F1D, MBNL1, H2AC18, HJURP, LOC7795, RRAGC, LIG1, LIMS1, PPIAL4G, KATNB1, TMEM41B, MRPL32, UCHL5, USP37, CORO7-PAM16, ITGB5, SEC63, CDRT15, WBP1L, MT2A,
KRT18, TEN1, PRKCE, CUL7, PRDM10, AHCY, CLUH, ATP2B1, KLHL11, PRORP, RHOQ, SMUG1, SLC25A10, RTEL1, HAUS2, DDX5, PHF12, LURAP1L, POP7, ZFP69B, PPP4R2, MTPAP, SGO2, FGFR1OP2, TRIP6,
RUMY2, MRPL39, KCNC3, WDR4, WDR59, SLC25A28, USP19, COG1, ASCC3, C16orf86, NPIPA5, LPAR1, CDYL, EFR3A, USP39, DIDO1, FAM89B, EFNB3, H3-3A, ORC3, PIGS, EMC1, AARS2, SLIRP, ZBED2,
TPRKB, SRRM4, CDS2, FANCF, OGFOD1, VPS37C, ZNF442, CTDNEP1, RPS10, H2AC6, POU5F1B, HMGA2, KDSR, ZBTB4, MRPL55, NUDT4, UBIAD1, PPIA, LPA, SPATA31A6, OVOL2, DNTTIP2, GET3, TTF2, TMEM97,
ACTR3, PRKAR1A, UBB, TELO2, ZBTB12

Cells: G-292 clone A141B1 (Osteosarcoma Cell Line)
Setup: Timecourse, 21 Days
Phenotype: cell proliferation
